Gene set: Chronic phase chronic myelogenous leukemia DOID-8552 human GSE5550 sample 456
Species: Homo sapiens
Database: Enrichr library Disease Perturbations from GEO
Study: GSE5550
Set type: genes differentially expressed in disease samples or models against controls
Resource: http://www.ncbi.nlm.nih.gov/geo/

Up-regulated or higher (330):
CAST, HAT1, HMGCS1, TERF2, ASAP2, H2BC12, CDK7, ITM2A, CRKL, NIPSNAP2, CDC42EP3, PDCD2, CORO1C, MGAT4B, ARID1A, DPYSL3, CR2, RAB6A, SOD2, AKR1C3, IFITM3, PCMT1, CYP51A1, CLC, TMBIM1,
ALAD, STAR, FEM1B, PLOD2, NDFIP1, USP11, BRD4, LCP2, KCNK5, KPNA3, CSNK1G3, CD55, KIFAP3, NCF4, SLC18A2, GHITM, CD59, BSG, CRIP1, AHR, CPVL, HLTF, DNM1L, PIP5K1B, LSM5,
TFDP2, RHAG, MICU2, LOXL1, FLNA, DLC1, MXRA7, ZNF267, GADD45A, NUDT21, HLA-DQB1, ZFP36L1, TGM2, SNCA, RSU1, CDH1, GDE1, ABCC4, PPM1D, ETFA, SGPP1, SERPINE2, PRKACB, CXCL8, CAPZA2,
CDK2AP1, PTGS1, SMS, GFI1B, MAGOH, HS2ST1, S100A10, TCEA1, NFATC3, ALDH1A1, GLUD2, MPST, CSF2RB, HSD17B12, EIF3A, ACSL5, XK, TPSAB1, HIRA, STAP1, CD36, BCAP29, CNOT7, TPM1, CD82,
HTATSF1, ARHGDIA, FADS2, HBS1L, IFITM1, TMX1, WT1, SORD, LEPROT, PEX6, LMO4, CCT2, DEAF1, IL7, PPID, SMARCC1, HACD1, ZMYND8, RREB1, PLXNC1, XPOT, COPA, CHPT1, C4A, CHST2,
SH3GLB2, LAPTM4B, MYL4, EIF1AX, PCTP, PEX13, LMNA, CYTL1, ZNF281, RCC1, FHL1, GMPR, PICALM, RAP2B, VAPA, RAB31, EXOC5, IL1B, YEATS4, RBMS1, AZIN1, PDCD4, FSCN1, PTBP3, PRKAB1,
MAPK1, MAP7, DLEU1, FXN, DRAP1, GSPT1, POGLUT1, AHCYL1, YES1, AMMECR1, PTPRC, EIF2AK1, EPX, LYN, TRAK2, VRK2, HPGDS, YWHAZ, ADGRG1, H2AC6, DCTN4, HSPG2, LAMTOR3, ANGPT2, HMGN4,
SLC27A2, SSB, WSB2, CHN2, RTN4, CAPRIN1, NUP98, KPNA4, DNAJB6, PPAT, ABL1, CDK8, SMARCA2, TIMP1, CDK2, GALC, SLC29A1, PGD, LDLR, MAN2A1, TAL1, F11R, MYC, ZNF217, MARCKS,
GATA2, FKBP5, CXCL3, EMP3, ETS2, PBX3, SOCS2, BCAT1, GLUD1, NET1, DPYSL2, MAD2L1, PKIG, CFH, SMAD4, EPS15, LY6E, DAZAP1, TMOD3, HBP1, CDKN1B, DLD, SS18, SQLE, ITPR2,
GCLM, SLC39A8, ITGA2B, AKR1C1, RBPJ, ANXA4, PMP22, HBD, LXN, HBB, RRAS2, ENPP2, KLF1, SLC12A6, P2RX5, PTPN7, LPCAT3, CTNNBL1, SNAP23, CCDC6, NFE2, NFE2L2, RRN3P2, SRD5A1, ITGB7,
TBL1X, PAPSS1, GATA1, GALNT1, IFITM2, B3GALNT1, ADPRM, HDC, CPOX, GAS2, JAG1, UBE2M, PCCB, SH3BGRL, ATP7B, TGFB1, RAD23B, KCNH2, BMI1, LIN7C, ZNF146, GGH, TAGLN2, ANXA1, EIF4G1,
SEC11A, PARVB, LMNB1, CKB, SELENOF, RYBP, CSNK1D, PACSIN2, PIM1, FHL2, GRB10, PDAP1, SCD, IGFBP2, DNAJC12, C1D, FADS1, CASP3, LEPR, GCH1, CCNG1, F2R, UPF3B, UBAC1, RALB,
ALDH9A1, SMNDC1, H1-2, TFR2, FECH, ICAM4, ATP2A3, RAB38, GNAQ, CERS2, MINPP1, HBG2, STAM, EIF5A, PRKAR2B, SAMSN1, PFN1, SLC25A32, BTBD2, CDC42BPA, PTBP1, FBXO7, MTA1, MYCN, TBPL1,
H2BC12L, NDEL1, PRPS1, SULT1A4, PPP3CA

Down-regulated or lower (270):
RPL23, RPL28, DPEP3, RGS2, TTC3, FABP4, EIF1, RPL23A, MAN1A1, MAFB, BCL11A, NKTR, RNASE3, AREG, IRF7, HMOX1, RPS4X, RPS19, RPLP2, CLEC11A, RPL5, MS4A3, RPS27, APLP2, LGMN,
EGR1, RPL35, CCNL1, BCR, SDF2L1, RPS3A, ERP29, GAPDH, CD48, NDN, LHFPL6, RPL11, H3-3B, CDK13, FOSB, TRIM44, MS4A4A, RPS28, RPL7, RPS18, PYCARD, EPB41L3, PABPC1, RPL10A, FGL2,
PRTN3, DNTT, RPS15A, SPINK2, RPL9, RPL27A, EEF1A1, IL7R, EEF1B2, CSF1R, HERC5, UBB, RPL36A, RPL13A, RPS26, VCAN, RPL34, RPS9, RGS1, BTG2, RPL37A, KLF4, ISG20, C1QB, ADA2,
F13A1, FLNB, KCNE5, FGF13, HNRNPH1, IFI16, RPS6, LY86, FAU, CLEC5A, PPIA, MNDA, RPL12, HNRNPA1, SLC16A7, ANXA5, RPS11, AKAP12, CST7, RPL41, MACF1, PLS3, KLF10, HSPB1, HLF,
S100A12, CD163, IL6R, RPS24, RPL18, MYO5C, MPO, SATB1, RPS5, GSK3B, ACTG1, RPS29, SELL, IL12RB2, FLT3, EIF2S3, PPIB, MS4A6A, RPS12, RPS17, GATM, FOS, PSMB9, CYBB, IFI30,
DUSP1, CSTA, IGLL1, FUT4, FKBP11, RCAN1, GLIPR1, SLC1A4, EEF1D, RPL37, PTPRE, BARD1, RPL19, ZFP36, TNPO1, PROM1, ALOX12, PCDH9, RPL32, RPS15, HLA-DMB, TPT1, TNFSF4, CCR2, SRRM2,
SORL1, DEPP1, CDH2, MCL1, MYLK, AFF1, RPL21, CTSG, SELENOP, FRY, NRIP1, ADA, UCHL1, S100A8, BPTF, RPL8, CRYGD, NAGK, S100A9, NKG7, PTGER4, LAIR1, VPREB3, STAG3L1, MMP9,
TLR2, HMHB1, CD14, SQOR, RPS3, RPS21, SH2D1A, SPARC, TGFBI, TCF7, RPLP1, INPP5D, RPL10, PSMB10, PSMB8, MX1, NAP1L3, MANF, PALM2AKAP2, VPREB1, RPS14, CCN2, VAMP5, ZNF124, HNMT,
FGFR1, SRSF6, PRNP, RPL17, AZU1, CD79B, RPL30, VAMP8, CXCR4, RPL7A, IL16, RPL29, ITM2C, IRF8, RPL39, MPPED2, INSR, SLC1A3, RPL22, BLNK, GPNMB, MYO18A, CEBPD, TMSB15A, SIK1,
ID2, RPS10, KLF2, CD53, POU2AF1, BCL6, RAG1, FCER1G, RPS13, C1QA, MME, B2M, CRHBP, TRH, GPR183, LTF, UGCG, SPIB, PKP2, PF4, CFD, PPBP, FCN1, FZD2, RPL13,
AKR1B1, DICER1, SEPTIN9, RAP2A, NOP53, RPL18AP3, ELANE, VCAM1, FCMR, RPS23, HLA-G, PIK3CD, TCF4, HAL, HLA-A, HLA-B, HLA-C, GADD45B, SH3BP4, IER2
